# Increased/decreased resistance to drug in K-562, Piericidin A 10.0 nM

Organism: Homo sapiens
Source: BioGRID ORCS
Library: Brunello (human) (CRISPRn, knockout, Cas9)
Format: Pool, positive and negative selection
Genes scored: 11102
Analysis: Delta Z scores
Hit criterion: Score.1 (Z-score) < -2.4 OR Score.1 (Z-score) > 4.8
Study: To TL (2019), PMID 31730859

CRISPR screens were carried out using different small molecule mitochondrial inhibitors to study genetic pathways that aggravate or suppress mitochondrial dysfunction.

Hits (12):
- IDH3A (isocitrate dehydrogenase (NAD(+)) 3 catalytic subunit alpha): Z-score 5.26
- NDUFB4 (NADH:ubiquinone oxidoreductase subunit B4): Z-score 5.2
- PET117 (PET117 cytochrome c oxidase chaperone): Z-score 5.13
- MEN1 (menin 1): Z-score -2.44
- G6PD (glucose-6-phosphate dehydrogenase): Z-score -2.51
- HK2 (hexokinase 2): Z-score -2.54
- RPE (ribulose-5-phosphate-3-epimerase): Z-score -2.65
- PGP (phosphoglycolate phosphatase): Z-score -2.84
- GOT1 (glutamic-oxaloacetic transaminase 1): Z-score -3.09
- GPI (glucose-6-phosphate isomerase): Z-score -3.29
- IARS2 (isoleucyl-tRNA synthetase 2, mitochondrial): Z-score -3.41
- PFKP (phosphofructokinase, platelet): Z-score -4.34

Cells: K-562 (Chronic Myeloid Leukemia Cell Line)
Setup: Drug Exposure, 15 Days, Piericidin A 10.0 nM
Phenotype: cell proliferation
